Organism: Homo sapiens
Source: CM4AI KOLF21J CRISPRi Gene Perturbation Atlas, Harmonizome

Up-regulated genes (202):
ABI1, ADAM32, ADAMDEC1, ADGB, ADH6, ALOX15B, AMN, ANGPTL8, AOC1, AP2S1, AREG, ATOH1, ATP2B3, BATF, BFSP2, BIRC3, BMP3, BSX, C15orf62, C20orf204, C2orf66, C3orf80, CCDC166, CCNB1IP1, CCR3,
CD19, CDC14C, CDHR5, CFB, CHRND, CLCA1, CLDN2, CLIC5, CLRN2, CMTM1, CNR2, CPA4, CSNK1E, CUEDC1, CX3CL1, DMBX1, DRC7, DSG1, DYNC1I2, EBF4, EEIG1, ELAVL4, EMD, EXOC1L, F2RL1,
FAM90A24, FAU, FBXL7, FIBIN, FMOD, FOXD1, FUT3, FUT6, FXYD3, GCSAM, GJA4, GOLGA6A, GOLGA6L6, GPR82, GRP, GSC2, GSTT4, GYPB, H2AC1, HAL, HAPLN2, HAUS3, HDIP1, HEATR4, HLA-DQA1,
HNRNPA1, IFIT2, IFITM2, IL12RB1, IL26, IL33, IRF4, ITFG1, ITGB7, JOSD2, KCNH8, KCNJ16, KCNN4, KLHL1, KLK2, KMT2A, LAMP1, LAPTM5, LCN15, LIPK, LIPN, LRRC31, MASP1, MB, MCOLN3,
MORN5, MSMP, MTHFSD, MUC7, MYMK, NAB1, NANOGNB, NCF4, NIM1K, NIPAL4, NPPB, NR0B1, NRROS, NUTM2A, NXNL1, ODAPH, OLIG3, OR10A6, OR13A1, OR1L6, OR2AE1, OR3A1, OSBPL10, OSBPL5, PARM1,
PATE4, PAX7, PDCL2, PGM2L1, PGRMC1, PHF24, PHGR1, PHKB, PJA1, PLEKHG7, PPBP, PPP1R14C, PPY, PRAME, PRR15L, PTGFR, PTPN20, QARS1, RAB7B, RFPL3, RGCC, RIPK3, RNASE6, ROBO4, RPS20,
RPS29, RPTOR, RXRA, S1PR2, SCYL2, SEC14L3, SERPIND1, SIRPG, SIX2, SIX3, SKP2, SLC23A1, SLC35A4, SLC6A20, SMIM17, SNX14, SPATA31C2, SSTR3, SSX3, ST3GAL1, SULT2A1, SYNGR1, TAS1R1, TASOR, TBC1D26,
TCEANC, TECRL, TEKT1, TESPA1, TEX36, TEX38, TFAP2A, TMCO2, TMPRSS11A, TPH2, TPPP2, TRAM2, TRIAP1, TRIM55, TRIM7, TSEN2, UCN, USH1G, VSNL1, WNK4, WNT2, YIPF7, ZFYVE27, ZNF208, ZNF230,
ZNF785, ZNF883

Silenced gene: POU2AF2
